Gene set: CPC003 HA1E 6H-cccp-10.0
Species: Homo sapiens
Database: Enrichr library LINCS L1000 Chem Pert
Set type: genes differentially expressed after treatment with a drug or compound
Resource: https://clue.io/

Up-regulated or higher (95):
ABCA1, ADAMTS7, ADCY9, ADD3, ADH5, ANAPC5, ANP32A, AP2S1, ASS1, ATP11B, ATP6V0E1, BIRC5, BRD3OS, C2CD5, CACNA1I, CCL25, CD24, CDH3, CDHR1, CEP76, CFH, CLCNKB, COCH, COX7A2, COX7B,
DENND2D, DTNA, DYRK3, ENPP1, ESR1, FERMT2, GRID2, GRIN1, GRM4, GYS1, HEMK1, HHLA1, HTR3A, HUNK, IFT122, IFT81, IGF1R, IGKC, IL12A, INHBE, INTS9, ITGA7, KCNAB1, KCNN4, KDM4A,
KDR, L1CAM, LDLRAP1, LMO4, LOC145678, LRFN4, LTBR, MGRN1, MPZL1, MSX1, NRF1, NRXN3, NTRK2, OGT, OR1D2, PAK4, PATJ, PKP3, POU3F2, PPIC, PPP1CA, PREPL, PRNP, PSMD10, PTMA,
PTPN22, PTPRO, RAB2A, RETSAT, RPIA, SIGLEC8, SPICE1, ST8SIA2, ST8SIA3, TAPBPL, TCF12, TG, TM9SF2, WFDC8, ZNF362, ZNF821, ZNF83, ZNF862, ZNRF4, ZRSR2

Down-regulated or lower (80):
ATP2A3 ICMT LINC01558 C6orf62 GORASP2 CNOT4 NCK2 NR0B2 DNASE1L1 BRD4 KDELR2 UBE2J1 ARNT BNC1 ABHD2 ADCY2 AIMP2 DNAJC4 ADAMTS2 NR0B1 EPB41L2 TMCO1 WDR26 BLOC1S1 NIPSNAP1
EED CASP3 MYDGF AGL C2 CCHCR1 HLA-DMA BABAM2 CARHSP1 CCL5 SDHB ABCF3 APOC4 GNAI3 CEP85 BAX NUP133 EHMT1 RALA HESX1 ZMYM2 APBB2 RAB27A FAHD2A HCG4
BLNK REX1BD BRCA2 ATXN7L1 NRIP1 ACTL8 DDR1 DEPDC5 AP1M2 BCL7A SLC35F6 ASGR2 CREBBP HCG4B CREB3L1 ESRRA CIB2 COLGALT2 AMZ2 ACTL7B GMNN ARPC2 CYP1A1 CACNB1 CA12
GZMK ATG13 CEP135 ADM ARHGAP15
